# CHD5

Organism: Homo sapiens
Source: CM4AI KOLF21J CRISPRi Gene Perturbation Atlas, Harmonizome

Up-regulated genes (218):
ESCO2, SELPLG, HSPBAP1, SYNE3, TMEM236, ZIC4, RP1, OR14A16, GFI1, IWS1, IRAK3, OR13A1, OR1C1, ZPBP, ASAH2, STING1, RMDN3, SPDEF, GCG, C8orf74, AQP1, GLG1, DNMT3L, OLIG1, GAB4,
EXOSC8, CLMP, BIRC3, SCARA5, CNR2, CAMK2A, TRIM29, CDCP2, C17orf114, ANKRD34A, CIMIP2B, MIP, ITGB8, TFAP2A, H1-6, TMEM270, CFI, HK3, ANTXRL, EPO, TM4SF1, CKAP2L, VDAC2, AHDC1, DLX3,
ITSN2, C17orf67, CD226, SLC25A2, CCDC179, LAMB4, CSRP3, ZNF608, MAFF, KIF6, PRICKLE4, SLC2A2, INCA1, PCDHA3, PCOLCE, TMPRSS13, MBLAC1, SPEM2, PLAUR, LIPN, PCDHGA9, TEX22, EMCN, CMTM2, SUSD2,
SLC22A25, RRBP1, B3GNT8, OR2L2, PLIN1, IQSEC3, TPTE2, FMO2, ALOX5AP, TSPAN14, SLC22A8, S100G, CST7, CPA4, GOLGA8J, OR8D4, MCHR2, AQP8, RLBP1, POF1B, ABCA4, GDF9, PTPRC, TMEM256, ANKRD2,
SPACA9, P2RY2, KIAA0586, CLEC18B, OR52H1, CALHM2, CD22, ZNF319, TMEM205, PRR35, PEAK3, CAD, PLAAT2, WT1, OR51M1, CXorf49C, NPC1L1, CDC14B, CYP4A11, FOXS1, TMEM88, SP140L, AACS, CPM, SLC22A13,
OPA1, PGR, APBB1IP, SRP14, CAV1, MIGA2, TMEM275, PCDHA8, ISL2, SMPD1, LAIR1, TRIM74, SLC25A45, ALX1, ART4, KCNK9, PITX2, LGSN, STX11, TTC36, FBXO40, UNC93A, TPSB2, PHLDA1, MRPL19,
RFPL2, CCL17, ZDHHC20, GOLGA8M, SLC38A8, CLHC1, RSAD2, OST4, RTL9, AMHR2, BIN1, CYP4A22, ERAP2, TAS2R1, KNG1, IGSF22, CST1, SPHKAP, ACSL5, AURKA, CDHR1, PCDH8, DECR1, CCL15, PPIG,
RBM24, CHRM4, IDH3B, SERPINB5, FIBIN, FZD5, SPAM1, TASL, ZC3H6, APOC3, C1orf232, FAM237B, PAX6, ZAR1L, THSD8, CLEC6A, TAS2R5, SLC30A4, FGFBP1, APOA2, CYP26C1, SAA2, SFTPD, DLX2, SIX2,
IDO2, GPX5, PRSS37, OR52K1, B3GNT3, KLHL1, SERINC4, SNTN, PLA2G12B, KLHL35, GPR17, GOLGA8R, IL2RA, LRRD1, ZC2HC1B, PRPF4, SLC8A3, GPBAR1
